Organism: Homo sapiens
Source: Enrichr library SysMyo Muscle Gene Sets
Set type: genes differentially expressed in disease samples or models against controls
Resource: http://sys-myo.rhcloud.com/

Down-regulated or lower (161):
ABCF2, AC026271.5, ADD1, ADGRE5, ADRM1, AHCTF1, AKAP8, AKAP8L, ANKRD13A, AP000769.1, ARHGEF19, ATG4D, ATP1A1, ATP1B1, BAG6, CAPN1, CBX4, CCDC92, CHD8, CHMP1A, CHP1, CTNNA1, DCAF5, DDB1, DEDD,
DES, DHX16, DHX37, DMPK, DNAJC5, DOHH, DPP7, DSP, DUS1L, EZR, FAF1, FBRSL1, FBXL15, FCN3, FLII, FLNC, FPGS, FUNDC2, FURIN, FXR2, GADD45GIP1, GFOD1, GNL1, GPAA1, GPD1L,
GPT, GPX3, GRB14, GTPBP6, HIPK2, HOOK2, IGF2R, IL34, INPPL1, INTS11, ITGA7, KIFC3, KLHL31, LNPEP, LRPAP1, LRRFIP2, MADD, MAEA, MCM3AP, MEF2D, MID1IP1, MLLT1, MOGS, MRPL28, MTOR,
MYBPC3, MYOM3, NACC2, NCAM1, NCLN, NEAT1, NKX2-5, NOP9, NR1H2, NRBP1, NRDC, OBSCN, OPLAH, OTUB1, PARD3, PCNX1, PDP1, PDZD2, PGK1, PITRM1, PLEC, PLEKHM1, POPDC2, PPP1R12C, PPP6R2,
PRKDC, PRPF8, PRRC2A, PSKH1, PTDSS2, PTGR3, PUF60, RABGGTA, RAF1, RANBP6, RBPMS2, RCAN2, RETN, RN7SL301P, RNF126, RP11-288C18.1, RRP1, SAFB, SAFB2, SBF1, SELENOO, SHC2, SLC25A28, SLC41A1, SLC4A2,
SLC4A3, SLC7A6, SNRPB, SPRYD3, SPTB, SRL, STRAP, SUN2, TEX264, TGM2, TMEM115, TMEM131, TMEM178B, TMEM192, TMOD1, TNS1, TOM1, TPI1, TSC2, TTN, TTPAL, TUBB4B, TUBG1, UBE2G1, UVSSA,
VARS1, VASN, VCP, WDR6, ZBTB18, ZBTB43, ZER1, ZNF358, ZNF414, ZNF493, ZNRF3

Gene list: MGS438 Human left ventricle hypertrophic cardiomyopathy v healthy GSE1145
Study: GSE1145
